Gene list: GSE225901 2 V 1 DEXAMETHASONE HUMAN
Species: Homo sapiens
Database: Enrichr library RummaGEO DrugPerturbations 2025
Study: GSE225901
Set type: genes differentially expressed after treatment with a drug or compound
Resource: https://rummageo.com/

Up-regulated or higher (1088):
LZTS1, CORO2A, EDARADD, NPR2, CTSL, ACMSD, RIOK3, AIMP1, EEF1AKMT4, TMA16, ZNF207, NPY, CHPT1, ZFP36, CXXC5, SLC41A2, TOR1AIP2, NUDT16, EXOC8, ATP2B4, RNF2, SDK1, BHLHA15, SLC33A1, DNPEP,
TNFRSF14, GDI2, FYB2, ESPN, RTN4RL1, DCPH1, SLC35D2, PDHA1, CBFB, SCARB2, MAP4K2, COMT, ALOX5, FBXL4, HTR1F, C9orf78, CDC42EP4, PLEK2, CD99, ARRDC3, ARGLU1, KCNA5, TBC1D3I, MYCN, CYSRT1,
MANF, SIGIRR, SLC9A7, PRICKLE2, NTAQ1, SRPK2, MMRN1, CCNC, SPCS3, S100A2, EIF5A2, ERN1, CFAP46, ABCC2, NANS, SYK, HSPA9, TAS1R3, SLC16A1, PPIA, YOD1, PTPRJ, TXNDC5, UGDH, MIER3,
EIF2S1, RNF112, MTHFD1, EPHA8, PRRG4, SPTSSA, NPR1, TRPA1, KIRREL2, ING3, VMP1, SLC25A37, PARP9, EFHD2, FAM110A, NUP214, MIER1, CCDC149, TMED2, LYPLA1, STARD3, TRPM2, SNTG1, TMEM150C, TUBB,
IDH3A, ANXA5, CACNG5, FOXP3, TREX1, ZNF395, STRIP2, PHPT1, SH3BP1, CLN8, PCLO, SLC35D4, BCAM, ACACB, STX12, ZRANB2, PITPNM2, SLC47A1, GNPDA1, CAVIN2, STXBP5, EIF4E, CYP27A1, SH3BGRL3, PPP1R16B,
CLCN1, HDLBP, RCN1, SGK3, TENT5C, BTG1, OPN4, EPCIP, PIK3R1, MPC1, RAB26, NANP, LIMS1, C10orf105, CABP7, KLHL1, KCNJ8, TOP6BL, PGRMC1, NARS1, LSAMP, TPM3, ZDHHC21, TMEM132D, RAPGEF6,
FGF5, NT5DC1, CA8, TMED10, RUVBL2, MAGOHB, LRATD2, PEPD, CCND3, PHKA2, NIBAN2, AKAP13, SRD5A1, MMP17, BBX, CSRNP3, CPNE7, CCDC6, NSMF, PPL, TGFBR3, SLC35F1, WDR12, G3BP2, KIF19,
EGLN1, ST18, ZBTB16, TOX, RHOB, CERS1, FAT1, SLC17A2, TMT1A, SORT1, UBXN11, CDH22, RASSF4, LSR, GRHL3, NPTXR, PRKAA2, DNAJB11, AFF3, LHX4, PHACTR3, ATAD2, PJA2, ENOPH1, TBL2,
TMEM131, PRXL2B, ZCCHC9, CELF2, SLC37A4, MRPL50, CHMP2B, PACSIN3, ATP1A4, TSPYL2, WNK3, CHRAC1, ITGA9, CNTNAP5, HNRNPF, TPD52, RPS27A, DISC1, CLDN5, SYT2, SNCA, CDKN1C, SLC39A7, PPIF, NOTUM,
CELSR1, RECQL, TSPYL1, MOB1A, GFM1, PLLP, CKB, FXYD2, CHPF, DNAJB14, ZFAND6, GPRIN3, RASSF7, CDYL, SNX22, FICD, CCDC47, RIPOR2, MAPKAPK3, PALS2, PPIL1, OTUD6B, RAB40B, SCG2, TXNIP,
WDR45B, FKBP5, SEC31A, LAMA4, TAF1D, DPEP1, A1CF, NISCH, STT3B, PDCD2, DLAT, FARSB, PNPLA7, ELP3, DUSP6, ZNRF2, DPH2, IL6ST, COBLL1, COASY, TLCD4, TMEM165, GALNT15, CRACR2B, EPCAM,
LLGL2, MT1F, RASGEF1B, FLNC, NAA15, SMIM24, BMP5, CD52, SLC35D3, RALGDS, MYO1B, CALU, PIK3C2G, TCN2, PRKG2, CALM1, DISP2, TMF1, PYCR1, SYT16, LDLRAP1, RASGRF1, TARS3, PPP1R1B, PGAP3,
SPATA13, HOOK1, TUNAR, ZNF841, HSPA5, SLC7A4, ANKRD11, TMEM64, IL17D, KDELR2, PLXNA1, SEC13, MLEC, SEC24A, KBTBD7, VSTM2L, EID1, MANEA, TTC39C, MTMR6, SUSD2, CYP7B1, SPIN4, DOCK4, PSMA6,
PRDM1, SIPA1L2, STARD13, FBRSL1, STMP1, CTNNBL1, COL4A4, MBOAT2, IL12RB2, GFOD1, IER5L, ENO1, SLC1A5, SLC35B3, TCAF1, INPP5A, GPNMB, ATP5F1E, ASB9, NUDT9, KRT222, MIEN1, SCHIP1, TDRD9, CXCL6,
HEMGN, CAMKK1, MRO, SDC1, POMC, SPEG, SH3BGRL, EPS8L2, POLE2, UNC119, BMP8A, THRA, SUSD3, HSPD1, SSX2IP, TOP1MT, LARP4, CPLX2, RAP2C, ACTRT3, FAM169A, COPB1, RAB3C, USP2, STOX1,
ARVCF, ESF1, CYB5R3, YWHAQ, TOR4A, PWWP3B, TRAF3IP2, IARS1, PPP3CA, LIPG, ERBB2, CEP85L, DPM1, IL13RA1, ABCE1, MAPK7, PWWP2B, ETF1, ADCY2, MSANTD4, DAPL1, WDR43, GNL3, NME1, B3GNT8,
RPE, SMARCD2, CTAGE6, SCGB2A1, SDHAF3, ETV1, FXYD5, RLIG1, UGT8, SETD7, ARID5A, AK4, CHAC2, RNF138, NOP58, NUP54, INIP, GULP1, EDN3, METTL1, TFG, UFL1, SECISBP2L, CDK18, RBPJ,
BANK1, FAM131C, CAVIN3, TIMM17A, GNG12, CASTOR1, HIVEP1, APBB1, KRT18, SLC2A4RG, CACNA1H, NDUFAB1, WFIKKN2, P2RY1, MIOX, PERM1, LGI2, DERL3, LIMS3, KIF26A, ABCA1, ERLIN1, MYO1E, PEMT, ARF4,
CXCL1, PARP14, TRAM1, TBC1D2, NHP2, MYC, GADD45B, PRNP, MAPK6, TSPYL4, CCDC88B, RBM34, MAT2A, GNA12, MAL2, TRIM9, JAK1, BCAR1, LRRTM1, HYOU1, NEUROD1, NEFL, HACL2, PRKAR2A, AKR1B10,
CSRP2, ARHGAP18, AGPAT2, MAB21L4, SEH1L, SSR3, PRDX4, PLA2G4F, ZFR, TEAD1, CCNL1, DUSP9, GFRA2, STAB1, PAICS, EIF4G1, SCEL, SLC6A19, TMEM51, CLHC1, UNC5A, GPR160, FAM131B, C11orf58, FAM171B,
SELENOT, CD81, STK17B, PTRH1, TRIM52, PDIA6, FARP2, DNAJC12, HMOX2, SLC38A4, LRPAP1, NCOA4, EMP2, FOXN2, PLP2, CYCS, ASB15, CSRNP1, NCEH1, PCDH17, SOS1, ST20-MTHFS, KBTBD8, BCAP31, STX11,
TMEM214, WDR36, DNAJC2, KCNS3, SLC9D1, VIPR1, YKT6, VWA1, STOM, EPHB4, FGFR3, CDC50A, GFUS, TSKU, TFCP2L1, CKLF, COPB2, CYFIP2, SEPTIN11, ATG3, TMEM171, AGO3, SUCO, MIXL1, RAC2,
ERLEC1, CAPN7, TMEM201, LRTM2, TGFA, TACC2, SAR1A, RABGGTB, YWHAZ, PLCH2, TBXAS1, ATF6, DDX56, ITGB6, PRKACB, PDLIM1, CLCN2, HM13, EIF3J, PISD, APMAP, ZDHHC20, GYG1, SECTM1, FRYL,
CEBPD, SCGN, OGFOD1, MYO7A, PFKFB2, TRAPPC11, TBCD, EHD1, FKBP1B, NTM, TENM4, BMPR1A, TMED7, PAQR8, PRELID2, TMX1, MRPL3, RNF224, DNAJB9, PCNP, ELOA, RASD1, NIPAL2, HBS1L, SLC39A8,
COA7, FSBP, JAK3, CR1L, MBNL2, ZNF697, GNL3L, LOC102724428, KCNS2, AKT1, TLE1, PCDHAC2, PHGR1, FDX1, RHPN2, RNF182, FBLN2, MAIP1, OLFM1, STOX2, DNAAF3, ZNF831, PITPNM1, DCAF13, SRP19,
SLC29A1, NEURL1, G6PC3, TMEM163, OTULINL, ABAT, DCN, RASA4, SRP9, BRIX1, PSMD12, BEST2, PAXX, PDXK, PDIA4, ACSL6, SCOC, BRINP2, FKBP11, GRID1, BET1L, GALNT2, CBX6, DARS1, CNTN3,
LIMK2, AGPAT5, RXRA, LDB3, ANXA6, EEF1E1, EZR, SGK1, SCD5, SLC10A7, CALHM2, SLCO5A1, SLC30A8, CRELD2, NFIA, PDE3A, BTN2A1, RAB10, GCSH, ZNF185, KCNQ3, SLC27A2, RWDD4, COPS2, MTPN,
GPR150, CDC14A, TTYH2, RBM26, RNF128, GLIPR2, TFEB, TNS1, NME2, SERP1, IRAK3, CAAP1, NRXN1, PPP1CB, KANK2, PSTPIP1, ICAM3, PPM1L, KLHL15, SLC2A1, PPIB, GRPEL1, DTX3L, KHDRBS3, TESC,
PHKA1, RBBP8, MRPL11, NMBR, RHBDF2, AMPD2, CREB3L2, MIMS2, HID1, ELOF1, RPN1, FAM114A1, TBX2, ITPR3, SMARCA2, ZNF440, MYL7, GPX7, P4HB, TMEM61, UCHL5, HMGN5, CFAP157, ARCN1, PHOX2A,
LAD1, SNRPF, GMPPB, POMT1, AHCY, ARL6IP4, NME1-NME2, MAGEH1, ADGRG2, PTDSS1, TSC22D4, GREB1L, UTP25, VPS29, NR2C2AP, FSIP2, BUD23, LRP5, ELL2, YIPF5, MARCHF3, RPS6KA1, GDA, NRBF2, RIPK2,
TIMM21, SIPA1L1, GK5, DDX46, DHX15, LARGE2, NAA50, MCF2L, HERPUD1, PMAIP1, SMIM1, RIPPLY2, GRB7, PDIA5, GFPT1, DAPK2, PROX1, PPP1R14C, CD34, C1QB, BICC1, LPP, ATP1B1, GJD2, GPR143,
EEF2K, GALNT3, PHEX, DDX18, RTL1, SULF1, TPO, RAP2A, ERP44, TWF2, PLXNA2, DNAJC5, SLC39A13, IRF2BP2, TMEM263, AK1, MGAT4C, NKX2-2, STK39, CASD1, MBLAC2, SPTBN2, PSMD14, ETS1, C11orf21,
TNS3, CDPF1, HPDL, SYNGR2, MBNL1, CHKA, ADORA2A, ACTN1, FAM204A, CIAO2A, ABCB9, WDR46, NUCB2, AOPEP, MT1X, KCMF1, TCEA3, AK2, CD82, ASCL2, SF3B5, CRY2, SEMA3G, DIRAS3, HAL,
SUB1, RAB2A, GABRB1, HSD17B11, DLK1, LRRC1, SOX5, FN3K, ABCC5, GALNTL6, MMEL1, GNG10, MAPK4, STAT5A, IER3IP1, ABLIM1, TRIM42, CEP126, LTF, GNG4, TIMCC, LARP1B, SH3TC1, BOC, PARK7,
PPP5C, TCAF2, CRYBG2, RPGR, SSBP2, FXYD3, KRT8, ERO1B, ARL2BP, GSAP, M6PR, GNB4, STPG2, CNTNAP3B, SMIM15, NOLC1, SYBU, AFMID, RMI1, SCFD2, SEC24D, PRKCD, PHLDA1, SLC39A14, KLF9,
DEPP1, USP9X, PDIA3, DBNDD1, LMAN1, MYO19, PIGW, SEPTIN2, GSG1, SLCO4A1, CNOT12, NEBL, FN3KRP, FOXJ1, KLHL14, KLRB1, P2RX5, H3-3B, INSC, CDIP1, LUZP2, PLB1, SLC43A2, DNAJC3, PRR15L,
TFEC, A4GALT, GPATCH4, ATP1B3, POLR3D, EIF4A1, EHF, ZNF541, GNG2, CACNB2, TRIM14, STX1A, NEFM, SDF2L1, GMPR, SMC6, TCIRG1, ADAM15, LYSMD3, DOK3, SMOX, SMIM44, DOC2B, RAB18, PMM2,
FAM13C, ZNF22, ASPG, ACBD3, SSR1, RPF2, TMEM52, LRAT, LACTB2, GAS2L1, NECAB1, MESD, CASTOR2, TSC22D3, ALDH18A1, RTCA, KITLG, SHROOM2, CNPY3, SYT7, RHOBTB3, CMPK1, RAP1GAP, IL6R, NFKBIA,
TPI1, TMEM39A, LRRN2, ATP8B4, GOLGA8F, TOMM5, CCDC126, LMF2, KHK, ITPK1, KDELR3, COPA, KLF10, CYB5A, RFLNB, TCAP, SRPRB, ERRFI1, SAR1B, MYLK, SSTR3, ERC1, PGM3, PRELID3B, ALG13,
NDFIP2, SLC60A2, NT5DC2, NKX6-2, KLHL29, LRRC75A, AP3M1, PLCL1, PRR5, ARFGAP3, ADAM8, HIF3A, HOMER2, FUT7, PDXDC1, SNX33, TARDBP, RIOK1, OSTC, SHLD2, MTDH, MRFAP1, LRP6, KCNF1, PNLIPRP3,
XK, RGS2, TMED5, TSPAN32, FAM91A1, TTC8, MYBBP1A, IL20RA, MICU2, NAAA, LXN, OBSL1, GNMT, GPM6A, GNAI1, MAOA, IMPA1, CANX, UBL3, MON2, CRISPLD1, HIP1R, ABCA2, NABP1, SERBP1,
EPB41L1, LRRC59, MT2A, SDK2, TBC1D10A, EEIG1, CD22, SEC61A1, MAPK13, CLPTM1L, SMPDL3A, PRRC1, TIFA, USO1, PHF8, GHRHR, RFX1, PI4K2B, NKAIN1, USP53, CLTRN, GLIS3, STRA6, SPSB1, SLC25A46,
COLGALT1, SLC38A3, TIMP3, SLC16A9, DSTN, RAB1A, PRODH2, GDNF, ASIC4, MATN3, AHNAK2, SPOCK1, ITGAV, HPGD, CSPG5, OCA2, TSLIG3A, GOLT1B, KLHL26, ZNF587B, IMPDH1, PSMG1, SEC22B, LINGO1, SRSF11,
ADAM9, KCNJ2, EXOSC5, CRACD, NOL7, UBFD1, PKP2, BET1, TRMT13, STK32C, CARD9, AHCYL1, TIPIN

Down-regulated or lower (806):
ABCC1, ABHD15, ABHD2, ABLIM2, ABTB1, ACSM3, ACTG1, ACTR3B, ACVR1B, ADAM20, ADAMTS1, ADAMTS16, ADAMTS5, ADAMTSL1, ADARB2, ADCY1, ADCY8, ADCYAP1, ADD3, ADGRL2, ADH5, AGO4, AKR1C1, AKR1C2, AKR1C3,
ALDH1A1, AMACR, AMER3, AMIGO2, ANGEL1, ANKH, ANKRD6, ANKS4B, ANO8, ANXA10, APAF1, APBB1IP, APBB2, APOBEC3H, APPL2, ARB2A, ARFGEF3, ARHGAP24, ARHGAP26, ARHGAP39, ARHGAP44, ARHGEF28, ARL4C, ARNT2, ARRB1,
ARRDC4, ASAP2, ASCL1, ASPH, ASXL2, ATP6V1B1, ATP8A1, ATP9A, AVPR1A, B3GALT1, BAHCC1, BAMBI, BCL9, BCO1, BEND7, BLCAP, BLVRB, BMERB1, BMF, BMP2, BPHL, C12orf75, C14orf132, C1GALT1, C1orf21,
C1QTNF6, C20orf202, C20orf96, C2CD5, CA10, CACHD1, CACNA1G, CACNA2D2, CACNB3, CADM1, CADPS, CAMK2D, CAMSAP1, CASK, CASR, CBLN1, CBLN2, CCDC117, CCDC141, CCDC150, CCDC74B, CCDC85C, CCDC88C, CCDC92, CCNA1,
CCSER1, CD200, CD302, CD44, CDC42SE1, CDH12, CDH2, CDH4, CDH6, CDH8, CDH9, CDHR3, CDK14, CDKL5, CDKN2C, CDX2, CELF3, CEMIP2, CENPQ, CFAP221, CFC1, CFTR, CGNL1, CHEK2, CHGA,
CHIC2, CHRFAM7A, CHRNA9, CHST2, CILK1, CIROZ, CITED2, CKAP4, CKS1B, CLCN4, CLDN1, CLU, CNKSR3, CNNM2, CNTN4, COL4A1, CORIN, CPM, CRAMP1, CRHBP, CRIM1, CRMP1, CRTC3, CSNK1E, CSRNP2,
CSTPP1, CTNNA2, CTNNA3, CTNNBIP1, CTNND2, CTTNBP2, CXADR, CYP1A1, CYP2U1, CYRIA, CYTH2, DAB2IP, DACT1, DAPK1, DCHS1, DCLK1, DCTD, DCX, DDC, DHFR, DHRS2, DHRS3, DHTKD1, DHX32, DIP2B,
DIRAS2, DISP3, DLGAP4, DLL1, DMD, DMRT3, DNAJB5, DNAL4, DNMT3A, DOCK10, DOK4, DOK6, DPP4, DPYSL2, DSEL, DSPP, DST, DTNA, EBF3, EFCAB6, ELMO1, ELOVL2, ELP4, ENC1, EPHA4,
EPHX2, ERC2, ERLIN2, ERLN, ERMN, ESRRG, ESYT1, ETV4, EVL, EXPH5, EXT1, F2R, F2RL1, FAM110B, FAM135B, FAM168A, FAM181B, FAM219B, FAM222A, FAT3, FAT4, FBLIM1, FBXO25, FERMT2, FFAR1,
FITM2, FKBPL, FNBP1, FOXA1, FOXA2, FOXB1, FOXJ3, FOXM1, FOXP2, FPGT-TNNI3K, FREM2, FRMD4B, FRMPD4, FRY, FSTL1, FSTL4, FZD1, FZD5, FZD7, GAB3, GABRA2, GAD2, GADD45A, GALNT18, GATA4,
GBX1, GCH1, GCNT1, GCNT4, GDAP1L1, GDF11, GFOD2, GLI3, GLP1R, GLS2, GMNN, GNB1, GPC2, GPD2, GPM6B, GPR161, GPR85, GPRIN1, GRAMD1A, GRAP2, GRB14, GRIA4, GRIK3, GRIK5, GRIN2A,
GRIN3A, GSTA4, H1-2, H1-4, H1-5, H2AC11, H2AC14, H2AC20, H2AC21, H2AC4, H2AC6, H2AC7, H2AJ, H2BC13, H2BC17, H2BC21, H2BC4, H2BC5, H2BC9, H3C13, H3C7, H4C15, HADH, HAND1, HAP1,
HAVCR1, HCN1, HCN4, HDAC6, HDX, HECA, HECW2, HELZ2, HEPACAM2, HHAT, HIGD1A, HMG20B, HNF1A, HPCAL4, HPSE, HS3ST5, HS6ST1, HS6ST3, HTR1D, HTR7, HUNK, ID1, ID3, ID4, IFT22,
IFT27, IGFBP4, IL17RD, IL1R1, IL1RAP, ING4, IQGAP3, IQSEC3, IRF2BPL, IRGQ, IRX2, ISL1, ITGA1, ITGB1, ITGB5, JADE1, JUP, KANK1, KCNB2, KCNC3, KCNC4, KCNG3, KCNH1, KCNH7, KCNJ3,
KCNK16, KCNK17, KCNMB4, KCTD2, KDM4A, KDM5B, KDM7A, KHDRBS1, KIAA0319, KIAA0319L, KIAA1958, KIF12, KIF13A, KIF20B, KIF3B, KIRREL3, KIZ, KLF3, KLF4, KLF5, KLHL25, KLHL3, KRABD2, LAG3, LARGE1,
LGALS12, LGR4, LIMCH1, LINGO2, LLGL1, LMO1, LMO4, LMX1A, LONP1, LOXL4, LPCAT2, LRATD1, LRFN2, LRIG3, LRP11, LUC7L, LYRM9, MACF1, MACIR, MALL, MAMLD1, MANBA, MAP3K9, MAP4K4, MAPKAPK2,
MARCHF4, MARCKS, MARCKSL1, MAST4, MAU2, MB21D2, MBOAT4, MCC, MED12, MED13L, MED25, MEGF9, MEIS1, MEX3A, MEX3B, MGAM2, MICAL1, MICOS10-NBL1, MLLT3, MMP14, MMP24, MMUT, MNX1, MOSPD1, MPP2,
MPP7, MRTFB, MSI2, MSL3, MTCL1, MTMR7, MTOR, MTSS1, MTURN, MVB12B, MYH10, MYH14, MYO1E, MYO3A, MYOCD, MYZAP, NAB2, NAP1L3, NAV2, NBEA, NCDN, NCK2, NCKAP5, NDST1, NEIL3,
NEO1, NEURL1B, NEXMIF, NFIX, NFKBIZ, NFYA, NHS, NHSL1, NKAIN2, NKX6-1, NLGN1, NLGN2, NNAT, NOTCH1, NPFFR2, NR2C2, NR2F1, NR2F2, NR3C1, NR4A2, NREP, NRG2, NRXN3, NSG2, NT5E,
NTN1, NUDT3, NUDT4, NUDT4B, OAS3, OLFM2, ONECUT2, OSBPL6, OTUD7B, PALM2AKAP2, PARD3B, PARP8, PAX5, PAX6, PBX1, PBX3, PCGF3, PCYT1B, PDE1C, PDE5A, PDGFC, PDHX, PDK3, PDZD2, PDZK1,
PGM5, PGR, PHETA1, PHF2, PHKB, PI4KA, PIK3R3, PITPNC1, PKIA, PKMYT1, PLA2G4A, PLCG1, PLCG2, PLCL2, PLEKHA6, PLEKHA8, PLEKHO1, PLK4, PLPP5, PLPPR1, PLPPR5, PLXNC1, PM20D1, PNMA2, POU2AF3,
POU3F2, POU6F2, PPFIBP2, PPP1R3B, PPP1R3C, PPP2R2B, PPP2R3B, PPP4R4, PRICKLE1, PRKAR2B, PRKCA, PRKD1, PRLHR, PRSS23, PRUNE1, PSD3, PTCH1, PTCHD4, PTGER2, PTGER3, PTGS2, PTK2B, PTPN21, PTPN3, PTPRD,
PTPRF, PTPRM, PTPRT, PURG, RAB11FIP4, RAB33B, RAB3B, RAB43, RAI2, RANGAP1, RAPGEF5, RASSF10, RBM23, RBM47, RCAN2, RCAN3, RCBTB2, RDH10, RDH5, REPS1, REXO5, RFLNA, RFX2, RFX8, RGS4,
RGS7, RHCG, RHOU, RIIAD1, RIMKLA, RIPPLY3, RNF44, ROBO1, ROBO2, RPS6KA3, RTL5, RTN2, RTTN, RUBCN, RUNX1T1, RXFP3, RXYLT1, S1PR2, SALL2, SAMD4A, SAMD5, SARM1, SASH1, SATB1, SATB2,
SAXO1, SAXO2, SBK1, SCN9A, SEC14L5, SEMA3C, SEMA4G, SEMA5A, SEMA6C, SEMA6D, SERINC5, SERPINE2, SESN2, SEZ6L, SFMBT2, SFRP1, SFXN3, SGCD, SGMS2, SGPP2, SHFL, SHISA6, SHISAL2B, SHOX2, SIK3,
SIM1, SIRPA, SKOR2, SLC14A2, SLC15A1, SLC16A12, SLC16A2, SLC16A7, SLC1A7, SLC23A1, SLC25A29, SLC32A1, SLC35E2B, SLC36A1, SLC38A1, SLC3A2, SLC41A1, SLC45A2, SLC4A10, SLC6A2, SLC6A4, SLC6A6, SLC7A14, SLC7A2, SLC7A8,
SLIT2, SLTM, SMAD3, SMAD6, SMAD9, SMARCC2, SMCO4, SMPD3, SNPH, SNX18, SOAT1, SOBP, SORD, SORL1, SOX2, SOX4, SP8, SPART, SPC24, SPC25, SPHK2, SPMIP11, SPON1, SPRY1, SPTBN1,
SPTBN4, SPTSSB, SRGAP2, SSH2, SSTR2, ST6GALNAC5, ST8SIA4, STC1, STK32A, STMN2, STON1-GTF2A1L, STXBP4, STXBP6, SVOP, SYNE1, SYNE2, SYT12, SYT9, SYTL5, TAFA2, TAGLN3, TATDN3, TBC1D2B, TCF7L2, TDRP,
TENM2, TENM3, TERF2IP, TET1, TET3, TFAP2B, TGIF2, TLE3, TLE4, TLE5, TLX3, TM4SF4, TMCC3, TMED6, TMEM108, TMEM132B, TMEM151B, TMEM178B, TMEM196, TMEM200A, TMEM63C, TMEM74B, TMEM8B, TMEM94, TMOD1,
TNFRSF19, TNFRSF21, TNR, TOM1L1, TP53INP2, TPGS2, TPH1, TPK1, TRIB1, TRIM46, TRIM49D2, TRIO, TRPC4, TRPM3, TSHZ1, TSHZ2, TSHZ3, TSPAN12, TTL, TUBA1A, TUBB, TUBB2A, TUBB2B, TUBB4A, TYW2,
UBE2E3, UBE2S, UBE3C, UBXN10, UCN3, UQCRHL, USH2A, VASH1, VAV3, VCAN, VEGFA, VLDLR, VPS13B, VPS13D, VPS41, VPS54, VRK1, VWA5B2, WASF3, WBP1, WDFY3, WFDC10A, WLS, WSCD1, WSCD2,
WWC2, XPNPEP1, XRCC1, XYLT1, YEATS2, YPEL3, ZBED1, ZBTB39, ZC3H10, ZCCHC12, ZDHHC3, ZFYVE9, ZNF135, ZNF3, ZNF32, ZNF358, ZNF397, ZNF462, ZNF488, ZNF559-ZNF177, ZNF608, ZNF618, ZNF688, ZNF703, ZNF775,
ZNF821, ZNF853, ZNRF1, ZSCAN18, ZSCAN2, ZSWIM6
